# RET DRUGINHIBITION HUMAN GSE49414 SAMPLE 1954

Organism: Homo sapiens
Source: KEA3, kinase perturbations GEO library
Content: genes that change after a single kinase is perturbed (GEO study)

Genes (314):
SOAT1 ADAMTS6 DARS2 STYXL1 ADORA2B FOCAD MYH9 STK36 PITRM1 SLCO4A1 F3 MSANTD3 TTC27 TGM2 THSD4 CDH4 PFAS LMNA CAPN2 GJB2 CENPW CLDN16 GMDS S100A2 STRA6
RHEX NCEH1 CSF2 HAVCR1P1 AGPAT4 NLRP3 SERPINB7 TXNRD2 CCDC86 LARS1 SLC45A3 TRIM55 SLC35G1 GLYCTK ATAD3A USP13 SCD ADAMTS1 FASTKD2 ZNF385D KRT7 HIBCH RABL6 C12orf75 RGS4
RBM4B BAIAP2L2 SH2B3 TMEM163 G0S2 ARL4C KRTAP2-3 PLD6 CTPS1 PIEZO1 VEGFC ADCY3 SCARB1 NAV3 OTUB2 ETV4 LCP1 PACS1 PTGIS HACL1 GPR68 DPYSL3 NEXN TWNK SUSD1
RAP1GDS1 YARS1 TFB2M HNRNPD KIAA1549L NME1 PRKCE WDR43 NRAS WWTR1 DCBLD2 EIF4EBP1 EPB41L2 TM4SF19 NPM3 DDX46 ALG9 HAUS7 CAV1 FRMD4A QTGAL DLEU2L SUPT5H ADRB2 SNORD31
MT1G ARHGAP19 PCCB GCNT3 ARAP1 SFN HJURP DTD1 MYO5A NOPCHAP1 DOCK2 ARHGAP22 LETM2 CDA EXOSC5 WARS1 AOX1 MSRA NOL8 IL27RA MARS1 SNORA62 KCNS1 ITFG2 SLCO2B1
RPF2 SRM LRMDA TLN2 DOCK5 KCNMA1 CCL2 PA2G4 OAF CCND1 NT5E RRP12 TRIB3 PIF1 CHD1L MORN2 XPOT SFXN2 UBP1 TXNIP UBASH3B WDR77 SLC35G2 MOK FLG
NUP107 ITPR3 SERPINE1 PPRC1 CYP4F11 GARS1 SLIRP MCOLN2 CYP24A1 DCDC2 FAH XPO6 DIAPH2 SMAD3 MAPKAPK3 EMG1 TNS1 SKIC8 ATL3 SLC5A6 RPP40 KLF2 SHISA2 NSMAF CBS
GHDC QPRT KCNK3 SH2D5 MLKL BCLAF1 SLC1A5 RAB3IL1 XPO4 MYBBP1A PRPF8 PDIA5 SLC20A1 SMYD2 RRS1 IPO4 NUP188 LPXN TBCD NTNG1 TMBIM4 CA12 WDR12 XYLB NIP7
FOSL1 VPS52 STC2 RIMS2 MYEOV PMM2 FAM171A1 FERMT1 PTPRG ARHGDIB IVD SLC17A3 GOLGA3 CLN6 MAPK13 TPK1 FLNC NOLC1 UQCRC2 MOCOS WDR4 PHF19 COQ3 TERC SLC25A46
SLC38A1 EREG SLC7A5 ALPK2 IGFBP3 HYAL3 PUM3 SP140 MLPH ROR1 ALKBH8 PLAU FAM167A ENG EMP1 MTHFD1 CFAP251 RRM2 CD44 DDX21 CYP1B1 TNF FJX1 ENC1 CCNA1
PSME4 TM4SF18 LRRC61 POLR1G NT5DC2 KPNB1 PTPRB IKBKE MYOF SNORD36A ETS1 SMYD3 PRORP KIF20B DHX33 KLHDC4 ABCC4 ITGB5 LRFN4 NAP1L4 INPP4B CCDC9B SNORD30 LDLR GPATCH4
SYTL3 CALU PLEKHG4 SNORD14C SUCLG2 ATP5MC1 LRRN4 APCDD1L CXCL1 TMEM62 LAS1L NOP14 PGM2 FAM120A ELFN2 UGT2B7 CDK6 S100A3 GALNT6 PPP1R14B ELL2 DIAPH1 TTF2 CORO2B AKR1B10
MRTO4 HDGF BZW2 RRP15 ANAPC15 RABL3 IRAK1 BIRC3 FGF2 VCAN PHLDA1 TSEN15 DKC1 IGFBP4
